MGS670 Human vast lat heat stressed v cont GSE12474
Homo sapiens, Enrichr library SysMyo Muscle Gene Sets

Study: GSE12474
Set type: genes differentially expressed in disease samples or models against controls
Resource: http://sys-myo.rhcloud.com/

Down-regulated or lower (93):
ABL1 ACOT4 ADAMTSL4 ADH1B ADNP APLP2 BCL9L BICRAL C1orf115 CACHD1 CD81 CIDEC CLU CPOX CRIPAK CTC-444N24.11 EBF1 EPB41L3 FANCG GABPB2 GABRE GLDN GPAM GPATCH8 GSE1
GSN GTF3C1 HACD2 HLF IGF2R INPP5E JPH2 KBTBD6 KMT2C LEP LRP6 MCM2 MED1 MED13L MORC2 MYOC NDRG1 NORAD NPY1R OLFML2A OTUD3 PCBD2 PCF11 PCK1 PIK3C2B
PIK3R1 PLIN1 PLIN4 POGZ PPP1R10 PPP1R3E PRICKLE2 PUM1 RAB2B RERGL RNF38 RP11-164P12.5 RP11-175O19.4 RP11-283I3.6 RP11-573D15.2 RP11-617F23.1 RYR1 SETD1B SETD2 SORBS1 SRRM2 SSBP3 STXBP1 TACC2 TAF4
TAF5 TBC1D13 TENT4B TMEM200B TNRC6A TNRC6B TNS2 TSC22D3 TSHZ1 VPS13D ZBTB4 ZC3H4 ZMYND8 ZNF236 ZNF304 ZNF493 ZNF573 ZNRF3
